Organism: Homo sapiens
Source: Enrichr library HDSigDB Human 2021
Set type: gene signatures collected for Huntington's disease research
Resource: https://www.hdinhd.org/

Genes (14):
ALOX12B CPNE7 DSP GREM1 HTRA4 JPH1 LCT NEUROD6 PLK5 STRIP2 STXBP6 TAFA1 TRPC6 WFS1

Set: Down-regulated Genes In Hippocampus Of N171-82Q Mice GSE107613
Study: GSE107613
